Primers list, PMC5063584 (Table1)
Homo sapiens, Enrichr library Table Mining of CRISPR Studies

Study: PMC5063584
Set type: hits from tables of published CRISPR screens

Genes (12):
- ASCL1 (achaete-scute family bHLH transcription factor 1)
- CCL2 (C-C motif chemokine ligand 2)
- FBLN5 (fibulin 5)
- FEZF2 (FEZ family zinc finger 2)
- GAPDH (glyceraldehyde-3-phosphate dehydrogenase)
- IGFBP5 (insulin like growth factor binding protein 5)
- LGR5 (leucine rich repeat containing G protein-coupled receptor 5)
- LHX2 (LIM homeobox 2)
- NR2F1 (nuclear receptor subfamily 2 group F member 1)
- POU3F2 (POU class 3 homeobox 2)
- RFX4 (regulatory factor X4)
- TLR4 (toll like receptor 4)
